CPC015 MCF7 6H-modafinil-10.0
Homo sapiens, Enrichr library LINCS L1000 Chem Pert

Set type: genes differentially expressed after treatment with a drug or compound
Resource: https://clue.io/

Up-regulated or higher (14):
APOA1, ARIH2, ARL6IP4, FTSJ1, FZD2, ITPKC, L1CAM, LHFPL6, LIMCH1, NEU2, PLXDC1, TMT1A, UBAP2L, UTP25

Down-regulated or lower (7):
GPRASP3, CCDC92, CAB39, AOX1, CSNK1A1, COPS8, ERG
